# Roxadustat_NCI-H460

Organism: Homo sapiens
Source: Harmonizome dataset Tahoe Therapeutics Tahoe 100M Perturbation Atlas
Set type: drug perturbation
Association: gene-drug perturbation associations by differential expression of gene following drug perturbation
Measurement: gene expression by RNA-seq

Roxadustat perturbation in NCI-H460 cell line (Tahoe Therapeutics)

Increased expression (100):
PDE4D, PGK1, ASPH, CDH11, PCBP3, TRIO, PDE10A, NAMPT, EFNA5, PM20D1, SPTBN1, MYOF, EPB41L3, GBE1, DYNC1H1, FN1, HNRNPA2B1, SLC2A3, FNDC3B, RASSF8, ESYT2, ELL2, COL5A2, AGFG1, OGA,
CD109, ERRFI1, PSD3, PYGL, AHNAK, DGKD, CXCL8, NEK7, ENO1, CDH13, GDA, NPM1, USP9X, TBXT, PJA2, LAMC1, SPAG9, AGAP1, PCBP2, KDM3A, P3H2, TGFBR1, LDHA, FAM13A, PRKD3,
LIMCH1, KMT2C, NRCAM, FLNB, ZNF292, SOD2, NBAS, TBC1D8, ITPRID2, RBM39, BTAF1, DCBLD2, PRELID2, GPRC5A, PPFIBP1, GRAMD1B, BIRC6, CHD1L, MGAT5, AKAP13, DOCK4, DST, APP, DNER, TNIP1,
SLC2A13, HNRNPU, EGLN1, BRWD3, UBA6, PDPK1, CTNNA1, FMNL2, ITGB1, CRIM1, HELZ, USP34, RPL4, ATP2B1, RNF19A, EZR, SMOC1, BZW1, DDX3Y, CUL3, CNOT2, HSPA8, KDM6A, RPH3AL, CTBP2

Decreased expression (100):
HSP90B1, CD55, GAPDH, VIM, HSPA5, FTH1, FTL, EGR1, HERC4, P4HB, ABL2, RPS23, RPS6, PDIA3, RPLP1, CYP1B1, ADAMTS6, EIF1, ZC3HAV1, PTMA, S100A6, HSPD1, ASTN2, MAML3, TBCA,
SLC7A11, BPTF, IARS1, TMSB10, DPYD, PFN1, RPS8, RANBP17, SYAP1, SRGN, NCKAP5, MYPN, RTN1, MAML2, ANTXR1, RBMS3, TPM4, PAPPA2, EIF5B, RAB7A, ESM1, CD44, ARIH1, RPL34, RPL8,
B2M, PLCB1, RPL35A, TMSB4X, MAP1LC3B, RPL39, MAP1B, SDCCAG8, MTHFD1L, VMP1, ACTG1, HLA-A, NFX1, NABP1, PCNX4, MYADM, TAF1D, ASH1L, RPL28, RPL11, TXNIP, ZCCHC7, NTN4, S100A10, PDE3A,
RPS14, RPS2, RPLP0, NUCB2, GLCCI1, MYC, EHBP1, LMAN1, CCNI, CCL5, DDX56, PDIA6, PAPPA, TPT1, LOC102724023, AGR2, STEAP1B, ANK3, BSG, ARHGEF28, PHF14, AHI1, R3HDM2, SLC25A6, MT2A
